Organism: Homo sapiens
Source: Enrichr library LINCS L1000 Chem Pert
Set type: genes differentially expressed after treatment with a drug or compound
Resource: https://clue.io/

Up-regulated or higher (36):
- EDA (ectodysplasin A)
- CDC20 (cell division cycle 20)
- NAXD (NAD(P)HX dehydratase)
- TRPV6 (transient receptor potential cation channel subfamily V member 6)
- CENPS (centromere protein S)
- CMC2 (C-X9-C motif containing 2)
- BEND5 (BEN domain containing 5)
- CBFA2T2 (CBFA2/RUNX1 partner transcriptional co-repressor 2)
- BMP3 (bone morphogenetic protein 3)
- CEP72 (centrosomal protein 72)
- CDH3 (cadherin 3)
- ELK4 (ETS transcription factor ELK4)
- CD6 (CD6 molecule)
- ALMS1 (ALMS1 centrosome and basal body associated protein)
- NRF1 (nuclear respiratory factor 1)
- CTBP2 (C-terminal binding protein 2)
- C2CD5 (C2 calcium dependent domain containing 5)
- CASP10 (caspase 10)
- NOS3 (nitric oxide synthase 3)
- DSP (desmoplakin)
- MOG (myelin oligodendrocyte glycoprotein)
- CDH2 (cadherin 2)
- KRT10 (keratin 10)
- P2RY13 (purinergic receptor P2Y13)
- ASRGL1 (asparaginase and isoaspartyl peptidase 1)
- GNG5 (G protein subunit gamma 5)
- MNAT1 (MNAT1 component of CDK activating kinase)
- HNF4A (hepatocyte nuclear factor 4 alpha)
- SNCA (synuclein alpha)
- DSG2 (desmoglein 2)
- GABRA4 (gamma-aminobutyric acid type A receptor subunit alpha4)
- DNMT3L (DNA methyltransferase 3 like)
- JUN (Jun proto-oncogene, AP-1 transcription factor subunit)
- TRIM13 (tripartite motif containing 13)
- ITGA8 (integrin subunit alpha 8)
- CALCRL (calcitonin receptor like receptor)

Down-regulated or lower (26):
ANAPC5, ARMH3, ATP6V0A1, BGN, BRD3OS, BTD, CACNB1, CYP4A11, DDX28, DKFZP434A062, DTX2, ECPAS, GMFB, IPO7, ITCH, ITGA2B, ITIH4, KEAP1, LMX1B, MARS1, NR0B2, OXCT1, PVR, SYTL2, XBP1,
ZNF10

Gene set: CPC006 A549 6H-rosiglitazone hydrochloride-80.0
